# CPC006 A375 24H-pifithrin- ?-10.0

Organism: Homo sapiens
Source: Enrichr library LINCS L1000 Chem Pert
Set type: genes differentially expressed after treatment with a drug or compound
Resource: https://clue.io/

Up-regulated or higher (109):
AASS, ABCA5, ABCA6, ABR, ADAMTS7, ADCY2, AHR, AKR1B1, AKT1, ALDOB, APOE, ARFGAP1, ARHGAP19, ARL4A, ASRGL1, ATP5MJ, BCL7C, BTBD3, BZW1, C11orf71, C1orf116, C5, CA3, CACNA1I, CBLL1,
CCDC177, CCDC59, CCL5, CCND1, CCND2, CCR9, CDH3, CDHR1, CDKN2D, CEP104, CEP76, CEP97, CLCNKB, CNMD, CNOT4, COL8A2, COLQ, CPD, DBH, DDB2, DDX18, DDX28, DNAJB4, DR1, DTL,
EHMT1, EI24, ELOVL6, ERLIN1, ESR1, FAM163A, FBXO9, FOXC2, FOXL1, FOXN3, FSD1, FUT1, GDF10, GMFB, GNL3L, H2BC4, HSD17B11, IL16, ILK, INKA2, JPT2, KHSRP, LAP3, LDAH, MAIP1,
MAPRE3, MSX1, MTCL1, NCK1, NR0B1, NR0B2, NR1H2, NR3C1, ODR4, P4HA2, PAX4, PLCE1, PMM2, PRCP, PRPF18, PTK2B, RAD50, RNF167, SIRT3, SLC27A3, SYNGR3, SZRD1, TAF1A, TAFAZZIN, TCERG1,
TGFB2, TP53, TSSK2, UBQLN2, UMPS, WASHC3, YME1L1, ZNF148, ZNF512B

Down-regulated or lower (89):
- ABCD1 (ATP binding cassette subfamily D member 1)
- ACADL (acyl-CoA dehydrogenase long chain)
- ADCY2 (adenylate cyclase 2)
- AKAP6 (A-kinase anchoring protein 6)
- ALDH3B1 (aldehyde dehydrogenase 3 family member B1)
- ALOX5AP (arachidonate 5-lipoxygenase activating protein)
- ANO10 (anoctamin 10)
- ARFIP1 (ARF interacting protein 1)
- ARHGAP33 (Rho GTPase activating protein 33)
- ARID1A (AT-rich interaction domain 1A)
- ART3 (ADP-ribosyltransferase 3 (inactive))
- ASAP3 (ArfGAP with SH3 domain, ankyrin repeat and PH domain 3)
- ATP13A1 (ATPase 13A1)
- ATP6V1D (ATPase H+ transporting V1 subunit D)
- ATP8B2 (ATPase phospholipid transporting 8B2)
- ATRX (ATRX chromatin remodeler)
- ATXN7L1 (ataxin 7 like 1)
- BCAT1 (branched chain amino acid transaminase 1)
- CAPRIN1 (cell cycle associated protein 1)
- CCDC33 (coiled-coil domain containing 33)
- CCDC40 (coiled-coil domain 40 molecular ruler complex subunit)
- CD24 (CD24 molecule)
- CD69 (CD69 molecule)
- CD86 (CD86 molecule)
- CDC14B (cell division cycle 14B)
- CDK10 (cyclin dependent kinase 10)
- CEP57 (centrosomal protein 57)
- CIAO3 (cytosolic iron-sulfur assembly component 3)
- CLEC5A (C-type lectin domain containing 5A)
- CLPP (caseinolytic mitochondrial matrix peptidase proteolytic subunit)
- CNOT3 (CCR4-NOT transcription complex subunit 3)
- CSNK2A1 (casein kinase 2 alpha 1)
- CYP1A2 (cytochrome P450 family 1 subfamily A member 2)
- DCP1A (decapping mRNA 1A)
- DCPS (decapping enzyme, scavenger)
- DDR2 (discoidin domain receptor tyrosine kinase 2)
- DHRS12 (dehydrogenase/reductase 12)
- DLD (dihydrolipoamide dehydrogenase)
- EBP (EBP cholestenol delta-isomerase)
- ECEL1 (endothelin converting enzyme like 1)
- ETF1 (eukaryotic translation termination factor 1)
- FAM53B (family with sequence similarity 53 member B)
- FOXO3 (forkhead box O3)
- FZD7 (frizzled class receptor 7)
- GABRG2 (gamma-aminobutyric acid type A receptor subunit gamma2)
- GAPVD1 (GTPase activating protein and VPS9 domains 1)
- GNAS (GNAS complex locus)
- GPLD1 (glycosylphosphatidylinositol specific phospholipase D1)
- GREM1 (gremlin 1, DAN family BMP antagonist)
- HADHB (hydroxyacyl-CoA dehydrogenase trifunctional multienzyme complex subunit beta)
- HBB (hemoglobin subunit beta)
- HIKESHI (heat shock protein nuclear import factor hikeshi)
- IGF1R (insulin like growth factor 1 receptor)
- KCNN2 (potassium calcium-activated channel subfamily N member 2)
- KHDC4 (KH domain containing 4, pre-mRNA splicing factor)
- KIFBP (kinesin family binding protein)
- L1CAM (L1 cell adhesion molecule)
- LHCGR (luteinizing hormone/choriogonadotropin receptor)
- LOC100134713
- LRRC41 (leucine rich repeat containing 41)
- MED13L (mediator complex subunit 13L)
- NALF2 (NALCN channel auxiliary factor 2)
- NAV2 (neuron navigator 2)
- NDUFS3 (NADH:ubiquinone oxidoreductase core subunit S3)
- NPAS2 (neuronal PAS domain protein 2)
- NPRL3 (NPR3 like, GATOR1 complex subunit)
- NRCAM (neuronal cell adhesion molecule)
- NRSN2 (neurensin 2)
- NRTN (neurturin)
- NT5DC2 (5'-nucleotidase domain containing 2)
- NTRK2 (neurotrophic receptor tyrosine kinase 2)
- OPLAH (5-oxoprolinase, ATP-hydrolysing)
- PEBP1 (phosphatidylethanolamine binding protein 1)
- POU4F2 (POU class 4 homeobox 2)
- POU4F3 (POU class 4 homeobox 3)
- PRR34 (PRR34 long non-coding RNA)
- PRRC2C (proline rich coiled-coil 2C)
- PSMG1 (proteasome assembly chaperone 1)
- PTK2 (protein tyrosine kinase 2)
- RADX (RPA1 related single stranded DNA binding protein, X-linked)
- RC3H2 (ring finger and CCCH-type domains 2)
- RPAP1 (RNA polymerase II associated protein 1)
- RPL23AP7 (ribosomal protein L23a pseudogene 7)
- SLC13A4 (solute carrier family 13 member 4)
- SLC1A4 (solute carrier family 1 member 4)
- STAMBP (STAM binding protein)
- TAF6 (TATA-box binding protein associated factor 6)
- WASF3 (WASP family member 3)
- WIPI1 (WD repeat domain, phosphoinositide interacting 1)
